Organism: Homo sapiens
Source: Enrichr library LINCS L1000 Chem Pert
Set type: genes differentially expressed after treatment with a drug or compound
Resource: https://clue.io/

Up-regulated or higher (107):
- ESR1 (estrogen receptor 1)
- ALG13 (ALG13 UDP-N-acetylglucosaminyltransferase subunit)
- COL4A6 (collagen type IV alpha 6 chain)
- RPA1 (replication protein A1)
- ELK4 (ETS transcription factor ELK4)
- CDK13 (cyclin dependent kinase 13)
- CACNB2 (calcium voltage-gated channel auxiliary subunit beta 2)
- CDC40 (cell division cycle 40)
- KDM5B (lysine demethylase 5B)
- G3BP1 (G3BP stress granule assembly factor 1)
- RER1 (retention in endoplasmic reticulum sorting receptor 1)
- PLXNA1 (plexin A1)
- BCL7C (BAF chromatin remodeling complex subunit BCL7C)
- SIKE1 (suppressor of IKBKE 1)
- PDK3 (pyruvate dehydrogenase kinase 3)
- RGS5 (regulator of G protein signaling 5)
- DDB2 (damage specific DNA binding protein 2)
- APOE (apolipoprotein E)
- FN1 (fibronectin 1)
- CARMIL1 (capping protein regulator and myosin 1 linker 1)
- SUPV3L1 (Suv3 like RNA helicase)
- TRMT5 (tRNA methyltransferase 5)
- PLSCR2 (phospholipid scramblase 2)
- DPM2 (dolichyl-phosphate mannosyltransferase subunit 2, regulatory)
- ODR4 (odr-4 GPCR localization factor homolog)
- FOXC2 (forkhead box C2)
- AOX1 (aldehyde oxidase 1)
- SRC (SRC proto-oncogene, non-receptor tyrosine kinase)
- EI24 (EI24 autophagy associated transmembrane protein)
- SMC1A (structural maintenance of chromosomes 1A)
- CHD3 (chromodomain helicase DNA binding protein 3)
- AARS1 (alanyl-tRNA synthetase 1)
- AIMP2 (aminoacyl tRNA synthetase complex interacting multifunctional protein 2)
- KAZALD1 (Kazal type serine peptidase inhibitor domain 1)
- SLC25A14 (solute carrier family 25 member 14)
- HOMER2 (homer scaffold protein 2)
- CCNF (cyclin F)
- WSB2 (WD repeat and SOCS box containing 2)
- GUF1 (GTP binding elongation factor GUF1)
- EDA2R (ectodysplasin A2 receptor)
- C1orf54 (chromosome 1 open reading frame 54)
- ERG (ETS transcription factor ERG)
- DNAJC7 (DnaJ heat shock protein family (Hsp40) member C7)
- SOD2 (superoxide dismutase 2)
- P4HA2 (prolyl 4-hydroxylase subunit alpha 2)
- SPINK2 (serine peptidase inhibitor Kazal type 2)
- SNX11 (sorting nexin 11)
- HNRNPDL (heterogeneous nuclear ribonucleoprotein D like)
- CACNA1D (calcium voltage-gated channel subunit alpha1 D)
- RNF19B (ring finger protein 19B)
- AURKA (aurora kinase A)
- AAGAB (alpha and gamma adaptin binding protein)
- KCNMA1 (potassium calcium-activated channel subfamily M alpha 1)
- SLC3A2 (solute carrier family 3 member 2)
- SH3BP5 (SH3 domain binding protein 5)
- ERC2 (ELKS/RAB6-interacting/CAST family member 2)
- KBTBD11 (kelch repeat and BTB domain containing 11)
- EGFR (epidermal growth factor receptor)
- RFX1 (regulatory factor X1)
- LOC145678
- TNFRSF11B (TNF receptor superfamily member 11b)
- ENDOU (endonuclease, poly(U) specific)
- DDX31 (DEAD-box helicase 31)
- CSK (C-terminal Src kinase)
- LOC100508797
- PHGDH (phosphoglycerate dehydrogenase)
- TDRD3 (tudor domain containing 3)
- NABP1 (nucleic acid binding protein 1)
- PLCB3 (phospholipase C beta 3)
- LMO4 (LIM domain only 4)
- UBQLN2 (ubiquilin 2)
- COPA (coat protein complex I subunit alpha)
- NPAT (nuclear protein, coactivator of histone transcription)
- LILRA2 (leukocyte immunoglobulin like receptor A2)
- WNT7A (Wnt family member 7A)
- ADCYAP1 (adenylate cyclase activating polypeptide 1)
- BCAN (brevican)
- SPPL2B (signal peptide peptidase like 2B)
- ZNF329 (zinc finger protein 329)
- EHD1 (EH domain containing 1)
- SSTR3 (somatostatin receptor 3)
- AP3S2 (adaptor related protein complex 3 subunit sigma 2)
- MTCL1 (microtubule crosslinking factor 1)
- CAPG (capping actin protein, gelsolin like)
- KLHL22 (kelch like family member 22)
- SLC29A1 (solute carrier family 29 member 1 (Augustine blood group))
- NUBP2 (NUBP iron-sulfur cluster assembly factor 2, cytosolic)
- TCP10L3 (t-complex 10 like 3 (pseudogene))
- SOX11 (SRY-box transcription factor 11)
- CCL5 (C-C motif chemokine ligand 5)
- HAB1
- TCTA (T cell leukemia translocation altered)
- BHMT2 (betaine--homocysteine S-methyltransferase 2)
- PLXDC1 (plexin domain containing 1)
- NEU2 (neuraminidase 2)
- GRB10 (growth factor receptor bound protein 10)
- GYS1 (glycogen synthase 1)
- CCND2 (cyclin D2)
- IGHM (immunoglobulin heavy constant mu)
- ATP2B1 (ATPase plasma membrane Ca2+ transporting 1)
- SLC22A1 (solute carrier family 22 member 1)
- RPL18 (ribosomal protein L18)
- ITGB4 (integrin subunit beta 4)
- NQO2 (N-ribosyldihydronicotinamide:quinone dehydrogenase 2)
- CEBPZ (CCAAT enhancer binding protein zeta)
- CLCNKB (chloride voltage-gated channel Kb)
- BBIP1 (BBSome interacting protein 1)

Down-regulated or lower (120):
- CAD (carbamoyl-phosphate synthetase 2, aspartate transcarbamylase, and dihydroorotase)
- KIAA0319L (KIAA0319 like)
- GYG2 (glycogenin 2)
- FERMT2 (FERM domain containing kindlin 2)
- PHC1 (polyhomeotic homolog 1)
- ID3 (inhibitor of DNA binding 3)
- EPS8 (EGFR pathway substrate 8, signaling adaptor)
- HNRNPA3 (heterogeneous nuclear ribonucleoprotein A3)
- CASP2 (caspase 2)
- COA1 (cytochrome c oxidase assembly factor 1)
- ATP6V1D (ATPase H+ transporting V1 subunit D)
- DNASE2 (deoxyribonuclease 2, lysosomal)
- EMCN (endomucin)
- NR2F6 (nuclear receptor subfamily 2 group F member 6)
- BRD7 (bromodomain containing 7)
- ARTN (artemin)
- ERG (ETS transcription factor ERG)
- HAX1 (HCLS1 associated protein X-1)
- CALB2 (calbindin 2)
- ST3GAL6 (ST3 beta-galactoside alpha-2,3-sialyltransferase 6)
- EPAS1 (endothelial PAS domain protein 1)
- ALMS1 (ALMS1 centrosome and basal body associated protein)
- APBA3 (amyloid beta precursor protein binding family A member 3)
- ASB9 (ankyrin repeat and SOCS box containing 9)
- EPB41L1 (erythrocyte membrane protein band 4.1 like 1)
- PTPN13 (protein tyrosine phosphatase non-receptor type 13)
- ASCC3 (activating signal cointegrator 1 complex subunit 3)
- CALU (calumenin)
- CUL9 (cullin 9)
- DNAJC28 (DnaJ heat shock protein family (Hsp40) member C28)
- ECPAS (Ecm29 proteasome adaptor and scaffold)
- RARB (retinoic acid receptor beta)
- ATXN7L1 (ataxin 7 like 1)
- ATXN1 (ataxin 1)
- ALPG (alkaline phosphatase, germ cell)
- C2CD2L (C2CD2 like)
- ZNF83 (zinc finger protein 83)
- CNOT8 (CCR4-NOT transcription complex subunit 8)
- DUSP1 (dual specificity phosphatase 1)
- AKTIP (AKT interacting protein)
- NOS2 (nitric oxide synthase 2)
- ATG12 (autophagy related 12)
- CPLANE1 (ciliogenesis and planar polarity effector complex subunit 1)
- CASP1 (caspase 1)
- MVB12B (multivesicular body subunit 12B)
- C6orf47 (chromosome 6 open reading frame 47)
- ACAP1 (ArfGAP with coiled-coil, ankyrin repeat and PH domains 1)
- KIF15 (kinesin family member 15)
- GABRG2 (gamma-aminobutyric acid type A receptor subunit gamma2)
- LMF2 (lipase maturation factor 2)
- KCND2 (potassium voltage-gated channel subfamily D member 2)
- GM2A (ganglioside GM2 activator)
- IFRD1 (interferon related developmental regulator 1)
- MYO10 (myosin X)
- IGF2R (insulin like growth factor 2 receptor)
- CIAO3 (cytosolic iron-sulfur assembly component 3)
- OR10J1 (olfactory receptor family 10 subfamily J member 1)
- ATP8B2 (ATPase phospholipid transporting 8B2)
- CDK16 (cyclin dependent kinase 16)
- NAXD (NAD(P)HX dehydratase)
- PPID (peptidylprolyl isomerase D)
- ID4 (inhibitor of DNA binding 4)
- ASPH (aspartate beta-hydroxylase)
- PMP22 (peripheral myelin protein 22)
- RRN3 (RNA polymerase I transcription factor RRN3)
- APEH (acylaminoacyl-peptide hydrolase)
- ADD3 (adducin 3)
- BIRC2 (baculoviral IAP repeat containing 2)
- ARHGAP35 (Rho GTPase activating protein 35)
- YME1L1 (YME1 like 1 ATPase)
- HES1 (hes family bHLH transcription factor 1)
- PMPCA (peptidase, mitochondrial processing subunit alpha)
- NPBWR2 (neuropeptides B and W receptor 2)
- KRT31 (keratin 31)
- IFNA2 (interferon alpha 2)
- HFE (homeostatic iron regulator)
- ZNF821 (zinc finger protein 821)
- KCNA6 (potassium voltage-gated channel subfamily A member 6)
- CRHR1 (corticotropin releasing hormone receptor 1)
- GRID2 (glutamate ionotropic receptor delta type subunit 2)
- HMBS (hydroxymethylbilane synthase)
- BICD2 (BICD cargo adaptor 2)
- ADARB1 (adenosine deaminase RNA specific B1)
- STAMBP (STAM binding protein)
- EEIG1 (estrogen-induced osteoclastogenesis regulator 1)
- DLGAP1 (DLG associated protein 1)
- NRG1 (neuregulin 1)
- NR3C1 (nuclear receptor subfamily 3 group C member 1)
- EXT1 (exostosin glycosyltransferase 1)
- CLINT1 (clathrin interactor 1)
- MSH6 (mutS homolog 6)
- ITSN2 (intersectin 2)
- ITGA8 (integrin subunit alpha 8)
- AKAP13 (A-kinase anchoring protein 13)
- EML3 (EMAP like 3)
- EID1 (EP300 interacting inhibitor of differentiation 1)
- MAPK13 (mitogen-activated protein kinase 13)
- BCAT2 (branched chain amino acid transaminase 2)
- ANKRD34C (ankyrin repeat domain 34C)
- API5 (apoptosis inhibitor 5)
- EGR1 (early growth response 1)
- ARPP19 (cAMP regulated phosphoprotein 19)
- CTRB2 (chymotrypsinogen B2)
- ELP3 (elongator acetyltransferase complex subunit 3)
- PNLIPRP2 (pancreatic lipase related protein 2 (gene/pseudogene))
- ASAP2 (ArfGAP with SH3 domain, ankyrin repeat and PH domain 2)
- AK2 (adenylate kinase 2)
- BBLN (bublin coiled coil protein)
- DCTN3 (dynactin subunit 3)
- CPNE6 (copine 6)
- CDH4 (cadherin 4)
- HNRNPL (heterogeneous nuclear ribonucleoprotein L)
- PUF60 (poly(U) binding splicing factor 60)
- POP4 (POP4 ribonuclease P/MRP subunit)
- ITGB3 (integrin subunit beta 3)
- RETREG2 (reticulophagy regulator family member 2)
- ADCY2 (adenylate cyclase 2)
- CCL18 (C-C motif chemokine ligand 18)
- IER3IP1 (immediate early response 3 interacting protein 1)
- ABCC3 (ATP binding cassette subfamily C member 3)

Gene list: CPC018 NPC 24H-skatole-10.0
